Organism: Homo sapiens
Source: Enrichr library LINCS L1000 Chem Pert
Set type: genes differentially expressed after treatment with a drug or compound
Resource: https://clue.io/

Up-regulated or higher (143):
- AASS (aminoadipate-semialdehyde synthase)
- ABCA5 (ATP binding cassette subfamily A member 5)
- ABCA6 (ATP binding cassette subfamily A member 6)
- ABCC6 (ATP binding cassette subfamily C member 6)
- ACO2 (aconitase 2)
- ADCK2 (aarF domain containing kinase 2)
- AGPAT1 (1-acylglycerol-3-phosphate O-acyltransferase 1)
- AHCYL2 (adenosylhomocysteinase like 2)
- AKAP13 (A-kinase anchoring protein 13)
- AKR7A3 (aldo-keto reductase family 7 member A3)
- AKT1 (AKT serine/threonine kinase 1)
- ALOX5AP (arachidonate 5-lipoxygenase activating protein)
- ANGEL2 (angel homolog 2)
- ANGPT2 (angiopoietin 2)
- ANK1 (ankyrin 1)
- AOX1 (aldehyde oxidase 1)
- AP1S1 (adaptor related protein complex 1 subunit sigma 1)
- APAF1 (apoptotic peptidase activating factor 1)
- APMAP (adipocyte plasma membrane associated protein)
- APOE (apolipoprotein E)
- ARFGAP1 (ARF GTPase activating protein 1)
- ARHGAP33 (Rho GTPase activating protein 33)
- ARID1A (AT-rich interaction domain 1A)
- ASAP3 (ArfGAP with SH3 domain, ankyrin repeat and PH domain 3)
- ASPN (asporin)
- ATP2B3 (ATPase plasma membrane Ca2+ transporting 3)
- AURKA (aurora kinase A)
- BAG3 (BAG cochaperone 3)
- BET1 (Bet1 golgi vesicular membrane trafficking protein)
- BLOC1S1 (biogenesis of lysosomal organelles complex 1 subunit 1)
- BMP3 (bone morphogenetic protein 3)
- BRD3OS (BRD3 opposite strand)
- C1QA (complement C1q A chain)
- C1QB (complement C1q B chain)
- CALHM2 (calcium homeostasis modulator family member 2)
- CAPN10 (calpain 10)
- CAPN9 (calpain 9)
- CAPRIN1 (cell cycle associated protein 1)
- CARMIL1 (capping protein regulator and myosin 1 linker 1)
- CASKIN2 (CASK interacting protein 2)
- CBLL1 (Cbl proto-oncogene like 1)
- CCDC25 (coiled-coil domain containing 25)
- CCDC30 (coiled-coil domain containing 30)
- CCL5 (C-C motif chemokine ligand 5)
- CCND1 (cyclin D1)
- CCND2 (cyclin D2)
- CD164 (CD164 molecule)
- CDC14B (cell division cycle 14B)
- CDC42BPA (CDC42 binding protein kinase alpha)
- CDKN2D (cyclin dependent kinase inhibitor 2D)
- CDYL (chromodomain Y like)
- CENPN (centromere protein N)
- CEP170 (centrosomal protein 170)
- CLPTM1 (CLPTM1 regulator of GABA type A receptor forward trafficking)
- CNPY2 (canopy FGF signaling regulator 2)
- COLGALT2 (collagen beta(1-O)galactosyltransferase 2)
- COPZ2 (coat protein complex I subunit zeta 2)
- CRB1 (crumbs cell polarity complex component 1)
- CTSE (cathepsin E)
- CYLD (CYLD lysine 63 deubiquitinase)
- DEFB1 (defensin beta 1)
- DHRS12 (dehydrogenase/reductase 12)
- DPF2 (double PHD fingers 2)
- EHMT1 (euchromatic histone lysine methyltransferase 1)
- EI24 (EI24 autophagy associated transmembrane protein)
- EIF2B3 (eukaryotic translation initiation factor 2B subunit gamma)
- EIF5A (eukaryotic translation initiation factor 5A)
- ENPP1 (ectonucleotide pyrophosphatase/phosphodiesterase 1)
- EPM2A (EPM2A glucan phosphatase, laforin)
- EPS8 (EGFR pathway substrate 8, signaling adaptor)
- EPS8L1 (EPS8 signaling adaptor L1)
- FAM53B (family with sequence similarity 53 member B)
- FBXL12 (F-box and leucine rich repeat protein 12)
- FGF12 (fibroblast growth factor 12)
- FTSJ1 (FtsJ RNA 2'-O-methyltransferase 1)
- GAPDH (glyceraldehyde-3-phosphate dehydrogenase)
- GOLGA2 (golgin A2)
- GYS1 (glycogen synthase 1)
- H2BC8 (H2B clustered histone 8)
- H4C4 (H4 clustered histone 4)
- HBB (hemoglobin subunit beta)
- HDGFL3 (HDGF like 3)
- HESX1 (HESX homeobox 1)
- HLA-DRA (major histocompatibility complex, class II, DR alpha)
- ICMT (isoprenylcysteine carboxyl methyltransferase)
- IDH2 (isocitrate dehydrogenase (NADP(+)) 2)
- IFT74 (intraflagellar transport 74)
- IGHM (immunoglobulin heavy constant mu)
- IL12A (interleukin 12A)
- IL16 (interleukin 16)
- IL27RA (interleukin 27 receptor subunit alpha)
- ISL1 (ISL LIM homeobox 1)
- ITIH3 (inter-alpha-trypsin inhibitor heavy chain 3)
- ITSN1 (intersectin 1)
- KAZALD1 (Kazal type serine peptidase inhibitor domain 1)
- KCNA2 (potassium voltage-gated channel subfamily A member 2)
- KCNK5 (potassium two pore domain channel subfamily K member 5)
- KIAA0509
- KLHL35 (kelch like family member 35)
- LCP2 (lymphocyte cytosolic protein 2)
- LSM14A (LSM14A mRNA processing body assembly factor)
- MARS1 (methionyl-tRNA synthetase 1)
- MCTP1 (multiple C2 and transmembrane domain containing 1)
- NOS3 (nitric oxide synthase 3)
- NPBWR2 (neuropeptides B and W receptor 2)
- NR2F6 (nuclear receptor subfamily 2 group F member 6)
- NR3C1 (nuclear receptor subfamily 3 group C member 1)
- NRF1 (nuclear respiratory factor 1)
- NRXN3 (neurexin 3)
- NUMA1 (nuclear mitotic apparatus protein 1)
- OAT (ornithine aminotransferase)
- ODR4 (odr-4 GPCR localization factor homolog)
- OGFRL1 (opioid growth factor receptor like 1)
- OLFML2B (olfactomedin like 2B)
- PMAIP1 (phorbol-12-myristate-13-acetate-induced protein 1)
- PMPCA (peptidase, mitochondrial processing subunit alpha)
- PNLIPRP2 (pancreatic lipase related protein 2 (gene/pseudogene))
- PPP1R14B (protein phosphatase 1 regulatory inhibitor subunit 14B)
- PPP2R5D (protein phosphatase 2 regulatory subunit B'delta)
- PRPF18 (pre-mRNA processing factor 18)
- PSG3 (pregnancy specific beta-1-glycoprotein 3)
- PSMD10 (proteasome 26S subunit, non-ATPase 10)
- RAC2 (Rac family small GTPase 2)
- RELB (RELB proto-oncogene, NF-kB subunit)
- RNF19B (ring finger protein 19B)
- RRAGA (Ras related GTP binding A)
- SKIC2 (SKI2 subunit of superkiller complex)
- ST3GAL6 (ST3 beta-galactoside alpha-2,3-sialyltransferase 6)
- STUM (stum, mechanosensory transduction mediator homolog)
- SYNE2 (spectrin repeat containing nuclear envelope protein 2)
- SYNRG (synergin gamma)
- TAFAZZIN (tafazzin, phospholipid-lysophospholipid transacylase)
- TBC1D1 (TBC1 domain family member 1)
- TEX41 (testis expressed 41)
- TMED10 (transmembrane p24 trafficking protein 10)
- TMEM230 (transmembrane protein 230)
- ULK2 (unc-51 like autophagy activating kinase 2)
- VAV3 (vav guanine nucleotide exchange factor 3)
- ZNF783 (zinc finger protein 783)
- ZNF79 (zinc finger protein 79)
- ZNHIT2 (zinc finger HIT-type containing 2)
- ZNHIT3 (zinc finger HIT-type containing 3)
- ZNHIT6 (zinc finger HIT-type containing 6)

Down-regulated or lower (21):
- AGK (acylglycerol kinase)
- AMBN (ameloblastin)
- BRF2 (BRF2 general transcription factor IIIB subunit)
- DDX23 (DEAD-box helicase 23)
- DYNLL1 (dynein light chain LC8-type 1)
- EED (embryonic ectoderm development)
- EXO5 (exonuclease 5)
- FHL2 (four and a half LIM domains 2)
- HTR3A (5-hydroxytryptamine receptor 3A)
- LINC01565 (long independently transcribed non-coding RNA 1565)
- MAMLD1 (mastermind like domain containing 1)
- MELK (maternal embryonic leucine zipper kinase)
- MTNAP1 (mitochondrial nucleoid associated protein 1)
- MYOZ1 (myozenin 1)
- PCM1 (pericentriolar material 1)
- PREPL (prolyl endopeptidase like)
- RUVBL1 (RuvB like AAA ATPase 1)
- SZRD1 (SUZ RNA binding domain containing 1)
- TOMM70 (translocase of outer mitochondrial membrane 70)
- ZZEF1 (zinc finger ZZ-type and EF-hand domain containing 1)
- ZZZ3 (zinc finger ZZ-type containing 3)

Set: CPC013 A375 6H-s1053-10.0
